# LJP006 SKBR3 3H-fostamatinib-0.12

Organism: Homo sapiens
Source: Enrichr library LINCS L1000 Chem Pert
Set type: genes differentially expressed after treatment with a drug or compound
Resource: https://clue.io/

Up-regulated or higher (30):
AGR2, AREG, ARL6IP5, BHLHE40, CCR7, CGRRF1, CLU, CTSZ, CXCL2, CXCL3, ENPP1, FHL1, GATA3, HOPX, IGHM, INPP4B, LAMP5, LPAR1, LTF, LYN, MBP, MFAP5, MGP, PLS1, PRKACB,
PRKCB, PTN, RAMP1, SESN1, ZBTB38

Down-regulated or lower (34):
ACP3, AKR1B10, ARG2, CASP10, CCNE2, COG2, CPT1A, CSTA, DPYSL3, FAS, FOSB, FXYD6, GSTA1, ID1, IGL, IMPA2, KLF4, LYZ, NLGN4X, P3H2, PDGFRA, PDZK1IP1, PROS1, S100A12, S100A7,
SCAND1, SERPINE2, SPAG4, STAT1, TCF7L2, TMSB15A, TSC22D1, UFM1, WLS
